Organism: Homo sapiens
Source: Enrichr library RNAseq Automatic GEO Signatures Human
Set type: genes differentially expressed between conditions of a GEO RNA-seq study

Up-regulated or higher (250):
ZNF551, PRDM6, TBX2, ARHGEF16, COL21A1, PMP22, CMC4, SIM1, ZNF681, ZNF732, ATF5, TMEFF1, DALRD3, SFXN2, ZNF90, DLC1, ZNF726, RECQL4, MT2A, JUND, TONSL, DNAJC6, ZNF628, MRPS12, TRIM28,
INPP5E, TGFA, THOC6, RNF126, TRAV38-1, ZNF880, TELO2, ZNF69, RLN1, ZNF506, PTGES2, ZNF813, WDR90, RUVBL2, DPP7, CHKB-CPT1B, ACOT4, ZNF274, NTN1, GNA14, SPTBN4, RP11-447L10.1, SMTN, ZNF543, CITED2,
DLL1, ARMC5, IRF2BP1, KLHL13, DHX37, ZNF486, TRAPPC2B, SNRNP70, ZNF587, HK2, SPDEF, MIF, MBD3, THOP1, RHOT2, GATM, ZNF433, PKP3, TJP3, ASPHD1, ID1, TOMM40, DLX1, ZNF302, MATK,
LLNLF-173C4.2, ZNF329, ZNF552, TLNRD1, PPM1L, ZNF83, ID4, TEAD4, RP11-40A7.2, ZNF570, TMEM223, TUSC1, KEAP1, H2AC19, CENPB, SARS2, CTBP1, AC005943.2, KIT, MTFP1, CTC-493P15.2, GNA11, MRPL12, B3GALNT1, MATN2,
NCLN, MEPCE, PKMYT1, EPN3, RTEL1-TNFRSF6B, SLX1A, ZNF730, CHTF18, ZNF93, POLD1, EHD1, JAKMIP1, H1-10, ZNF548, RPP25, ATP1B1, ZNF563, ZSCAN18, RP11-514P8.7, ZNF626, PHKA1P1, MRPL41, ZNF837, ATG4D, PPDPF,
POC1B-GALNT4, GARIN5A, TM9SF1, ABHD16B, TNFAIP2, IRF3, BMPR1B, RAVER1, IER5L, ZNF44, PLAAT3, TIGD7, CHCHD2, AGR3, RP11-255H23.2, ZNF714, CFAP119, RIOX1, CITED4, GATA6, TEDC1, PGP, FAAP100, ZNF43, ZNF682,
PODXL2, CDT1, GADD45GIP1, SLC4A10, MT1X, RABEP2, RBM42, SQLE, ZNF610, RAB5IF, JADE2, TSPAN4, LRP3, CRYBG3, COPRS, PELP1, ZNF485, POLE4, DOHH, CNPY3, INPP5J, MRPS34, ZNF85, GPER1, FBXW5,
H2BC15, UBE2S, RHBDL3, SIVA1, GTPBP3, TMEM47, NANS, UAP1L1, MFAP5, POP7, CASZ1, ZNF549, PAM16, ZNF544, MAFA, SCG5, ZNF836, BRINP2, POLRMT, MRPS26, ZNF91, NOP16, MICB, HASPIN, SLC20A1,
CPTP, HBA1, TPM3P9, NRL, CXCL12, TSPAN3, ZNF431, AL513122.2, DDX39A, PTMAP5, C8orf82, CBR1, RASSF8, CDC20, SLC52A2, DVL2, SRSF2, ZNF222, LDHB, CD320, HEY2, WDR18, H2AX, RP11-618P13.1, NELFB,
LMF2, SAMD1, RP11-478C6.6, C1orf53, LRRC45, ZNF736, HOXC11, FOXC1, ST20-MTHFS, CBX4, MIR1199, ZNF675, KCNJ8, NR5A2, ZNF253, PLAAT2, ZNF239, NRARP, SLC43A2, EMC6, IMPDH1, NPDC1, DCAF15, PAK4, TATDN2

Down-regulated or lower (250):
ABCA1, ABCA10, ABCA5, ABI3BP, ABLIM3, AC005477.1, AC007318.5, AC092881.1, AC124914.3, ACSM2A, ADAM32, ADGB, ADH4, ADRA1A, AHNAK, AKR1B15, AL023806.1, AMTN, ANXA1, AP002962.1, APOL4, ARHGAP15, ARHGAP23, ARHGAP28, ARHGAP29,
ASCL1, ASPA, ASPN, ATP7A, ATP9B, BCL9P1, BFSP1, BLOC1S6, C4BPB, CACNA1F, CACNB2, CAPS2, CBLB, CCDC122, CCDC144A, CCDC169, CCDC30, CCDC80, CCDC89, CD163, CD177, CD24, CDC42EP3, CDH4, CFLAR,
CGA, CLN5, CMYA5, CNTNAP3B, COBLL1, COL28A1, COL3A1, CPHL1P, CPN2, CREB3L2, CRYBG1, CTC-432M15.3, CTD-2319I12.9, CTSC, CYP19A1, CYSLTR1, DCN, DDX3P1, DELEC1, DIP2C-AS1, DIPK2B, DNM1P51, DOCK10, DSC1, EEF1A1P3,
EMBP1, ENPP7P4, EP300, EP400, ERVW-1, ETV7, FAM228B, FAM47E-STBD1, FBLN2, FBXO15, FCF1P5, FCRL5, FER, FGF13, FGL2, FRA10AC1, FRG1KP, FSIP2, FUT9, GAREM1, GIMAP1, GPR82, GRAMD4P3, GSG1, H2AP,
HACD4, HECW2, HLA-DPB2, HLA-DQA1, HMGB1P11, HNRNPA1P54, HSD17B2, HTN1, IGHE, IL33R, INTU, IQCF3, ITGB1P1, KCNB1, KCNJ5, KIAA1210, KIAA1328, KLF7, KLF8, KLK5, KLK8, KLRD1, LGI1, LHFPL2, LIMCH1,
LRRC37A3, LRRC4C, LYST, MAB21L4, MDH1B, MIOX, MIPOL1, MKRN5P, MORC4, MPZL2, MRTFB, MTCO1P14, MTUS2, MUC15, MUC20, NAALADL2, NBPF20, NBPF25P, NCKAP1L, NEDD4, NEK10, NIPBL, NLRP11, NME9, NOPCHAP1,
NPC1L1, NUDT16L2P, NYAP2, ODF2L, OR7E128P, OR7E94P, PAM, PARP15, PCDH11Y, PCDHGA5, PCDHGA6, PCDHGC5, PCED1B, PEAK1, PHACTR3, PKD1L2, PLCXD3, PODXL, PRRC2C, RAB11FIP1P1, RDX, REL, RNF213, ROBO2, RP11-1023L17.1,
RP11-124L9.2, RP11-1264N5.1, RP11-153M7.3, RP11-15J10.8, RP11-203I2.2, RP11-26J3.4, RP11-299A16.1, RP11-458D21.5, RP11-536C10.3, RP11-629F19.1, RP11-83M16.3, RP11-885L14.1, RP11-98J23.1, RP3-465N24.5, RP3-472M2.2, RP5-1000K24.2, RPAP2, RPS2P44, RPTN, RSF1, RUNX1, SEPTIN7P6, SERHL2, SFMBT2, SHISA9,
SIGLEC11, SIK1, SLC12A6, SLFN12L, SLITRK6, SNRPGP4, SOD2, SPATA31G1, SPEN, SPNS2, SPRY3, SRD5A1, SRMP2, SRRM2, STRC, SULF1, SULT1B1, SUMO4, SYN3, SYNE2, SZT2, TAS2R12P, TAS2R18P, TAS2R30, TBC1D8B,
TEX9, TFPI, TIGD1, TINAGL1, TMEM144, TMEM212, TMEM45A, TNFRSF11B, TRAPPC3L, TRIM72, TSHZ2, TTC9, UBR4, VPS13B, WDPCP, XAF1, XKR9, ZBP1, ZBTB20, ZMIZ1, ZNF322P1, ZNF471, ZNF670-ZNF695, ZNF750, ZSCAN30

Set: Krab Zfp568 Trim28-Mediated Abnormal GSE146769 1
Study: GSE146769
